Organism: Homo sapiens
Source: BioGRID ORCS
Library: Human CRISPR Library v.1.1 (CRISPRn, knockout, Cas9)
Format: Pool, negative selection
Genes scored: 17995
Analysis: BAGEL
Hit criterion: Score.1 (Bayes Factor) > 0.0
Study: Behan FM (2019), PMID 30971826

Hits (1559):
TMA7, NIFK, TBCB, POP5, CCT8, PUF60, BIRC5, MFAP1, KIF18A, CCNA2, RBMX, PMPCB, AARS1, SUPT5H, MCM2, RSL1D1, COPS5, PES1, GINS4, INTS9, WDR18, MDN1, SEM1, SF3A3, METAP1,
PCYT1A, HINFP, RPA2, GTF2A2, SF1, SEC61A1, SBDS, SARS1, RTF2, RSL24D1, RRM1, RPSA, RPS7, RPS5, RPS4X, RPS3, RPS28, RPS25, RPS23, RPS21, RPS20, RPS19, RPS16, RPS15A, RPS15,
RPP25L, RPP21, RPLP2, RPL8, RPL7, RPL6, RPL5, RPL37A, RPL36A, RPL36, RPL34, RPL32, RPL31, RPL30, RPL3, RPL27A, RPL26, RPL24, RPL23A, RPL23, RPL21, RPL19, RPL18A, RPL17, RPL15,
RPL13, RPL11, RPL10A, RPA3, RGPD6, RCC1, RBM14, RAN, PSMC2, PSMB6, PSMB4, PSMB3, PSMA7, PSMA6, PSMA3, PSMA2, PRPF38A, PRAMEF6, PPIL2, PPAN, POLR3A, POLR2K, POLR2B, POLR2A, POLD1,
PLK1, PHF5A, PHB1, PCNA, PAK1IP1, PAFAH1B1, ORC6, NUTF2, NUBP1, NPIPA5, NOP58, NOP16, SNU13, NARS1, CIAO3, MCM7, MARS1, MAK16, MAD2L1, ETFRF1, LYRM4, LSM5, LSM3, LSM2, LAS1L,
KIF23, IMP3, IARS1, HSPA9, HNRNPL, HMGCS1, H2BC7, HEATR1, GTPBP4, GPN2, GINS1, FAU, FAM86B1, ESPL1, ERH, EIF4E, EIF3F, EIF3B, EIF1AX, EEF2, EEF1A1, DTL, DKC1, DHDDS, DDX56,
DBR1, DARS1, DAD1, CSE1L, CRNKL1, CPSF3, CDK1, CDC7, CDC27, CCT3, SPOUT1, BCL2L2-PABPN1, BANF1, AURKB, ARL2, ARIH1, ANAPC10, ALG1L1P, ABCE1, YARS1, XAB2, WEE1, WDR77, WDR75, WDR43,
VPS25, UBTF, UBL5, UBA52, POLR1F, TRMT112, TOP2A, THOC2, TCP1, SRSF3, SRP54, SNRPG, SNRPF, SNRPE, SNRPD3, SNRPD1, SMU1, SF3B5, SF3B6, EIF4A3, ALG2, RPL13A, DDX54, SEC13, POLR2D,
MED6, RUVBL2, FBXO5, RCL1, VCP, KRAS, RPL7A, UTP20, TUBB, SF3B3, GINS2, YJU2, CIAO2B, EIF3A, COPB2, SOD1, PRMT1, CDIPT, RPS12, PGK1, DYNLRB1, UBE2I, ALYREF, CDC16, NUCLEOLIN,
CARS1, ACTR2, TTC27, RPS8, RPLP1, RPS27A, SNRPA1, METAP2, CKAP5, TSR2, RPS11, TRNT1, CCNK, LONP1, TSLIG1, EIF1, CTDP1, RRN3, QARS1, WDR33, EIF6, UTP18, EPRS1, NCBP1, SNRNP200,
UBE2M, H2AC14, PPWD1, PDCD11, DIMT1, MED11, PCID2, RPL38, DBF4, RPS14, RIOK1, SKIC8, CNOT3, RHEB, FARSB, TERF1, TAF6, GUK1, RPL4, BRF2, TICRR, YBX1, GGPS1, LCE1E, ALDOA,
SNRNP27, PRPF31, PSMC3, POLA2, BUD23, USP17L5, PHB2, MPHOSPH10, RPS6, PSMB2, XRCC6, VARS1, SPC24, POLR2F, OGT, H2BC3, RFC5, NCBP2, CDT1, RPLP0, PRELID3B, RBX1, PSMD11, RAD51C, TP53RK,
ZNG1A, SRSF2, POLR2G, DHX37, BYSL, NUF2, TAF1C, NAT10, POLR3B, CHMP2A, MED20, NAA38, PSMG4, RRS1, TOP3A, UXT, LUC7L3, DYNC1I2, NVL, H3C14, PDCD7, HNRNPK, IMP4, PPP2CA, CCT6A,
H3C13, ELP6, AQR, PRIM1, PRELID1, CINP, NPLOC4, SRP19, BUB3, ATXN10, COPS6, TRAPPC3, GSPT1, RPP38, CHMP4B, SMC1A, MCM5, TRIAP1, ELP1, DONSON, WDHD1, ACTR1A, VCY, TIMM9, DDX49,
UTP6, XRN2, SACM1L, VDAC1, DDX21, NOM1, COPS2, EFL1, POLR1E, PPP4C, POLR3K, TTC4, CAND1, ANKLE2, RANGAP1, IGBP1, CAPZB, NOL9, NCAPG2, C19orf53, ATP6V0C, PCBP2, PRPF19, COPB1, MCM3AP,
PSMB5, IPO11, USP39, SART3, UFD1, SNUPN, RHOQ, NUS1, CSNK1A1, ERCC3, NIP7, TRAPPC8, RPL12, GTF2B, SPC25, EIF4A1, ILF3, CTCF, EIF2B2, XRCC3, TUBB4B, RBBP4, LSM7, TAF1B, SUPT16H,
SUPT6H, KAT8, NUP155, RPF1, ZBTB35, POLR3H, PKM, INTS11, CENPM, SNRNP25, NOP56, AFG2B, RINT1, ZPR1, CDS2, UTP15, POLR2C, SNW1, ABCB7, ELAC2, LARS1, DDX47, CCNB1, WDR3, ACTR10,
PSMA1, TUBG1, U2AF1, SNRPD2, PRMT5, NOL6, PGAM4, NAA15, KIF11, MED4, DNAJC9, PRC1, CDC23, CENPC, ALG1, CDK9, RAD51, ARF4, ACTL6A, NSL1, NCAPG, SPDL1, MMS19, CLP1, NSA2,
EIF2S3, RACK1, SS18L2, EIF3D, TUBGCP4, CDC45, LSM4, ZNF705D, NSF, RPL22, COPS8, ANAPC1, MCM6, CDK4, MOCS3, DDX59, ISCU, TNPO3, CENPA, INTS2, GPN1, TOPBP1, PWP2, PSMD12, PSMA5,
ANAPC4, EIF2B4, SCAP, CPSF2, CDC20, PLK4, POLR1B, CFAP298, TONSL, RPF2, CDC42, SKP1, U2AF2, XRCC2, POLR2L, ATP2A2, NOP14, PDCD5, RFC2, SCD, EXOSC9, INTS7, GNB1L, MYC, THG1L,
POLR3F, PGGT1B, POP4, USP7, UPF1, SDAD1, CFL1, SRSF1, PSMD6, PLGLB2, KRR1, DDOST, NAPA, TOP1, GTF3C4, EFTUD2, DDX27, POLR2H, EXOSC4, CENPW, RMP24, PDPK1, ERVW-1, RBM17, HYPK,
DHX8, ALG11, PFDN1, NEDD1, CEBPZ, UTP25, WDR12, CENATAC, MRTO4, OSGEP, CSTF3, SRBD1, EIF3I, BMS1, RRP9, GEMIN8, FNTB, SAE1, DUT, SNRPB, POLR1H, ANAPC2, SSU72, SRSF7, XRCC5,
PAM16, NAA50, LTV1, URB2, EIF3G, ECD, PPIL4, PPP1R11, GNL3, UBA1, TXNL4B, ATR, USP5, MOB4, GGTLC2, PKMYT1, RTCB, CENPK, VPS28, ATP6V0D1, DHX16, POLD2, POP1, ORC5, WDR1,
CDK7, TUBA1C, KARS1, PFDN5, RPL35, CHEK1, SMC4, CHMP6, NOL8, GABPB1, PPA1, NOL12, SKA1, EXOSC3, SLC35B1, RPS13, RPL18, TBCD, MTBP, PPAN-P2RY11, TSR1, GNL3L, PYROXD1, WDR48, SEH1L,
GTF2E1, PTPA, TARS1, SSRP1, GTF3C1, HAUS4, PSMD2, FCF1, SPCS3, RPL28, YKT6, ACTR3, DDX18, HAUS7, NAA20, RPS18, CIAO1, RPL35A, EXOSC6, GPKOW, HSCB, TAF1, RPL27, BOP1, CXXC1,
ATP6V1A, NPM1, ELP2, RPP30, SEC61G, PSMB7, GARS1, DDX39B, RIOK2, SNAPC3, WDR70, HNRNPH1, PRPF40A, CLSPN, CTR9, GPS1, RPS24, MED28, PSMC6, THOC5, RPA1, BCAS2, NEDD8, TBCA, PAK2,
GRPEL1, RFC3, FARSA, CHAF1B, ARPC4, RFC4, MED31, DDX20, COPA, TXNL4A, TIMELESS, SUPT4H1, RUVBL1, RPS9, RPL14, RNMT, RABGGTB, PPP1R7, PPP1CB, NUDT21, NOL10, EIF2B3, DDX10, CCT7, CCT2,
PPP2R1A, HSPD1, EIF3J, WARS1, BUD31, POLR1C, EIF1AD, HUWE1, CDC123, URI1, NUBP2, CHERP, MTOR, LSM10, PRPF8, CENPN, PPP1R8, SYMPK, SF3B2, WDR82, PSMD4, NRF1, AFG3L2, POLR2M, MMS22L,
PRPF38B, LAMTOR3, INTS4, FDX2, CHCHD4, TRMT5, NUDT4, TFIP11, SLU7, MBTPS1, ANAPC5, MTREX, NELFCD, MRPL34, POLR3C, DHX15, DCTN2, EAPP, RPAP1, RAE1, SDE2, AAMP, TAF13, MCM4, TOMM22,
POP7, IPO9, SAMM50, RBBP5, HCFC1, SF3A2, RBM19, EWSR1, EIF2S1, PSMD14, HMGA1, ZMAT2, EXOSC8, MRPS21, MED14, EIF2B5, PFDN2, DPH3, POLR2I, CWC22, ELP3, TBC1D3F, TUBA1B, COPZ1, RPS29,
RRP7A, POLA1, RBM25, TELO2, DDX41, ABT1, SF3B4, SRRT, PPP1R12A, NLE1, NUP205, HJURP, NOC2L, EXOSC2, SMG6, RMP64, AK4, DSCR4, GEMIN5, PRR13, PABPN1, HAUS5, FIP1L1, PRPF3, THAP5,
KPNB1, TRAPPC2, GTF3C5, DEXI, RNF113A, NELFB, THOC3, GINS3, TUBGCP3, RBBP6, SMC2, CDC73, NRDE2, H2BC9, CRIPTO, EXOSC7, HAUS3, RPL7L1, PSMA4, PCBP1, MBTPS2, H2BC4, TTI1, GEMIN6, PMF1,
SF3A1, ISG20L2, POLR2E, CRCP, TIMM13, KRTAP5-10, RRAGA, COPS4, INCENP, TIMM10, YAE1, HNRNPC, COPE, IFITM3, LETM1, DDB1, ALG14, TAF1A, ERCC2, KRTAP9-6, CLNS1A, BRF1, NGDN, IPO7, PELO,
CLASRP, DCTN3, METTL16, GNL2, MCTS1, RBM28, ETF1, UBA2, DHFR, TTI2, FOXM1, UPF2, PSMB1, PCF11, NOB1, SMC6, PWP1, USP37, GOLGA6A, WDR83, ELP4, DNAJC19, CENPE, ZNHIT2, TPI1,
TTC1, MAX, NUDC, SCFD1, CCNH, PSMD13, SAP18, AFG2A, NACA, CDK2, ILF2, TMEM183A, EBNA1BP2, RRM2, SMARCE1, RABL2A, RNGTT, RPP14, ORC4, NOL7, EIF3CL, CIAPIN1, SPRTN, POT1, PMF1-BGLAP,
TRAPPC11, UBE2D3, RBMXL1, DNAJA3, NCAPH2, BCCIP, WDR36, LIN37, HAUS6, PSMD3, FSAF1, CCND1, LMNA, TINF2, LIN52, LSM11, CDK11A, MEPCE, SHQ1, CHAF1A, SIN3A, SYS1, SDHC, CPSF6, DR1,
CTU1, XPO1, RPTOR, RRP1, POTEJ, INTS6, TPX2, ADAT3, GTF2H4, POLE, SRP9, NCAPD3, CFLAR, CPSF1, ITGAV, SNRNP35, DPAGT1, RAC1, NMD3, SNAPC2, SYNCRIP, GABPA, MASTL, DSN1, LAMTOR4,
NDOR1, ESF1, GEMIN7, ZNF593, NUP160, FOSL1, POMP, TRAPPC1, EIF5A, ATP6V1E1, CRCT1, CCDC59, AKIRIN2, NOL11, YPEL5, USP10, TPRKB, RARS1, U2SURP, EIF4G1, DYNC1H1, URM1, BRD4, VMP1, SSB,
LCE1F, DTYMK, SLC25A38, POLR1A, ESCO2, LDHA, GFER, CDC5L, KRTAP9-4, SRSF11, DNAJC17, DNAJC8, BRIX1, STX18, TTK, ARPP19, LCE1A, RTEL1, SON, TXN, ATP5MG, NOP10, TRRAP, RPS10, PSMC1,
DHFR2, PHAX, AK6, EIF3M, JUN, DCTN5, TAF10, DDX24, H2BC13, KRTAP5-6, EIF3C, SRP72, RPS2, KRTAP5-11, KANSL2, NHP2, CDC37, PSMD1, ZCCHC9, VEZF1, PSMG3, NKAP, EIF4G2, TSEN2, MSTO1,
AIRIM, AHCTF1, MIOS, SFPQ, TRIM37, RNF103-CHMP3, DERL1, FNTA, TRMT6, ELL, DDX23, ARCN1, LIN9, GTF2E2, NPAT, FBXW11, POLD3, TCOF1, HARS1, GMPPB, RAD51D, HSPA8, WWTR1, SMS, CFAP20,
GTF3A, ESS2, LAMTOR2, CDC25B, PRAC1, NUP133, USP36, ZBTB17, ZBTB11, PLEKHM1, UBE2C, DHPS, TIMM17A, EXOSC5, GTF2H2C, DSTN, BUB1B, CHD1, UBE2V1, ANAPC15, VRK1, SUGP1, PPP1R2, KIF4A, DNTTIP2,
STRAP, NDE1, VBP1, HTATSF1, MRGBP, UBA5, KRTAP21-1, GTF2A1, NHLRC2, INO80, ELOC, LAGE3, ARMC7, E2F3, NCAPH, DMAP1, PFDN6, KCTD10, RNPS1, LSG1, RNF20, FAM32A, TIMM44, GRWD1, PTPMT1,
MED27, TARDBP, SPCS2, UTP11, ZNF236, PSME3, ATP6V1G1, FBXO42, HAUS2, TMA16, TRAPPC5, UBE2L3, ENY2, SNAP23, CDK6, ALG10B, EEF1B2, INTS8, ZRSR2, BTF3, TNPO1, CIRSR, SNAPC4, ADH5, RBMX2,
DDX46, VOPP1, EXOC3, OIP5, HMGCR, SNAPC5, EIF5, NAPG, UBA6, TSG101, PLRG1, NDC1, KRT86, GBF1, MCM3, DDX5, CCAR1, ABCF1, 729574, CCT5, PARL, PREB, WDR55, RPAP3, IFNA21,
NAA25, CNOT1, PDS5A, IFNA1, SNRPC, KRTAP5-8, NOPCHAP1, XPOT, ACTR8, THOC1, METTL15, TOMM40, POLR3E, PISD, TBL3, WDR5, FTSJ3, TUT1, ATP6V1D, MYBBP1A, CACTIN, CCNC, TOE1, UTP23, RRP15,
PPP1R10, TIPIN, SNAPC1, NAA10, MCPH1, ELOF1, NIPBL, H3-4, GTF3C2, RAMAC, GPN3, RFT1, PSMD7, ZNF407, DNAJC11, SLC39A7, SYF2, WDR74, FAM25A, CUL3, WDR24, MAT2A, RBM22, H2BC11, ARFRP1,
BCLAF1, RNPC3, DHX33, ZCRB1, TRIM49D1, FKBP1A, VCF2, SGO1, SENP6, MPHOSPH8, TIMCC, ELOB, EIF2S2, ICE1, TIPARP, NUP88, SMG1, WAC, ASH2L, PDRG1, SMC5, RAD9A, LIN54, RPP40, CNOT7,
H2AJ, HUS1, MED12, RBM8A, NUP214, ACLY, BAK1, OPA1, IARS2, MVK, KRTAP5-1, CHORDC1, PRPF6, GAK, SLBP, SMARCA5, ANAPC11, ZNF335, PABIR1, SRRM1, YJU2B, KRTAP4-11, INTS3, PTPN11, SKA3,
SKA2, MRPS25, DDA1, HNRNPM, NAF1, SNF8, PFN1, GTF2H1, POLR1G, UBA3, UTP14A, MED30, POC1B, SMARCB1, MRPS14, MED22, PSMG1, DNMT1, PGD, SRSF6, XCL1, GTF2F1, UBR4, SRF, RDM1,
EIF5B, BET1, ATP5MC1, ORC1, NXF2, MRPL36, PMPCA, CCNL1, PPM1D, VCPIP1, SRSF10, RACGAP1, OTOP1, TUBGCP2, ATP6V1B2, ZNF492, RBM48, ZNF830, DDX52, CDC6, HAUS8, GAR1, PTPN23, CNTNAP3B, ATP6AP2,
UBB, RAD21, VPS35, TAF12, SINHCAF, ARHGAP11A, ZNF574, SRFBP1, RPE, UBE2NL, DYNLT1, SCGB1C1, GMPS, ATP5F1D, TRMT61A, METTL5, EIF3E, THOC7, LY75-CD302, TUBGCP5, IGLON5, NUFIP1, NELFA, ALG13, BNIP3,
NFYC, RAD17, SKP2, KCMF1, CMTR2, RMND1, ELMO2, KIAA2013, MYL12A, MDM2, EHMT2, YWHAZ, AURKA, SLC25A5, PNKP, HIRA, UTP4, RBM18, CCDC12, SUCLA2, DPY30, LGALS9, USPL1, SNRNP40, LIMS3,
MIX23, HIGD2A, NDUFB9, GPI, TAF5, TANGO6, DDX11, NDUFB3, NFS1, UGT1A7, PELP1, GTF3C3, ZFP36L1, PNPT1, THAP1, SNRNP70, SHLD2, ZWILCH, PSMC4, USP8, PRP4K, MIS12, H2AC12, CD3D, PRAMEF22,
PUM3, FEN1, RPN1, PA2G4, ELP5, H2BC15, FCGR1BP, NUP50, IPO13, GEMIN2, TMEM258, MCMBP, LSM14A, ACTG1, XAGE3, POLE2, NOC3L, VTI1B, NDC80, EMC2, COX17, TAF1D, NRBP1, DDX55, SAP30BP,
KIFC1, ZNG1C, RRP12, EGR2, SPRR1B, CCT4, MED17, FBL, RASA4, HDAC3, INTS12, PRB4, CDCA8, DGCR8, MT1E, LCE2D, SPDYE1, PPP4R2, GMNN, NUP43, RPAP2, NOP53, KRTAP5-5, SVBP, MTRF1L,
AATF, CUL1, SRP14, MPHOSPH6, BRI3, NUP35, USP1, FAM133B, CHD4, GGTLC1, ARID4B, DYNLL1, TAF7, TUBGCP6, EPC2, TRPM7, ARPC3, NUDCD3, UQCRH, PTTG1, CTU2, FAR2, STEEP1, DHX38, MRPL45,
CHMP3, PPP1R14B, INO80B, SOD2, TUBG2, HYOU1, TRIM49, BTF3L4, TEX10, INTS10, DUXA, POLR1D, CTNNBL1, CEP57L1, ZNF285, TAF8, H2AC6, RTF1, KNL1, POM121, PRPF18, NASP, RAB5A, POM121C, MMGT1,
INTS1, FGFR1OP2, DENR, URB1, TSEN34, PLA2G12A, NDUFC2, ATP5MC2, SPMIP10, TAMM41, RAP1B, RBBP8, UBE2H, MRPS18A, PYURF, VPS18, DNAJA1, FAHD2B, HMMR, YRDC, DAP, PPIE, UBQLN4, NUP153, RAB1B,
BUD13, SETD1A, MED18, NOTCH2NLA, PIGC, TPR, BAP1, MED10, H3C11, INTS15, OSBP, PRPF4, KRTAP9-2, FUBP1, ABHD17A, RAD51B, MRPS10, NEK2, POU5F1, ZNF212, MORF4L1, TBCE, MRPL37, NSMCE3, ST3GAL1,
PRAMEF5, PIN4, COX6A1, MPRIP, KIN, LSM6, KTI12, HSPE1, MAD2L2, NDUFA11, PIP5K1A, APIP, VEZT, TOMM20, CHCHD3, PGS1, ATP5PO, POTEM, SPTLC1, SEC61B, RLIM, CENPL, UBE2N, SLC9B1, PAF1,
GOT2, GEMIN4, SMG5, ZWINT, LPCAT3, GAPDH, ELF2, DHX36, EEF2KMT, DHX35, SRP68, NCKAP5L, RAD1, TSEN15, NSMCE2, TXNRD1, GCSH, PABPC1, TRIM61, MED7, IFNA4, PTMS, CHMP5, NOC4L, MAU2,
ZNF207, PRB1, CLTC, NUTM2F, UNC119, SCG5, TYRO3, AMY1B, INHBE

Screen: Cell-essential genes in HEY
Genes with a Scaled Bayesian Factor (BF) greater than 0 were identified as fitness genes (hits) for this cell line in this CRISPR screen. The modified BAGEL analysis computed gene-level BFs by the sgRNAs by averaging them instead of summing them. A 5% FDR threshold was used.
Cells: HEY (Ovarian Cancer Cell Line)
Setup: Timecourse, 14 Days
Phenotype: cell proliferation
